Organism: Homo sapiens
Source: Harmonizome dataset Tahoe Therapeutics Tahoe 100M Perturbation Atlas
Set type: drug perturbation
Association: gene-drug perturbation associations by differential expression of gene following drug perturbation
Measurement: gene expression by RNA-seq

Increased expression (100):
HSP90AB1, RPS12, HSP90AA1, DST, ERRFI1, LDHA, MT2A, EEF2, RPL12, RPL26, HNRNPA1, ENO1, SET, BIRC3, KLF6, FTH1, RPS19, RPL35A, RPL37A, TPM3, TOP2A, NPM1, EEF1A1, HNRNPU, PDIA6,
HSPA8, WWTR1, RPL23, RPS3, PGK1, RPS2, MCL1, PTP4A2, RPL31, RPS27, BNIP3L, MKI67, SPTAN1, SQSTM1, IFIT3, RACK1, EIF4G1, PTPN12, RPS17, DNAJC5, RPS8, JMJD1C, CENPF, CALR, MYH9,
RPL17-C18orf32, NIBAN2, B2M, SFTPA2, ARIH1, KMT2C, USP9X, HSPD1, HNRNPA2B1, PLEKHA4, ANGPTL4, BAZ1B, NAP1L1, SRRM2, PYGL, CXCL8, APLP2, STAT1, RPS4X, ESYT2, YEATS2, EIF2AK2, JUN, RPL30, EEF1G,
RPLP1, NAMPT, PHLDA1, FMNL2, RPL11, NDRG1, RPL3, PPP1R15A, TMED2, PCBP2, LSM14A, SUPT16H, EZR, SPAG9, YBX1, GOLGB1, RPL36, HSP90B1, GTF2I, RAD50, TXNRD1, EGR1, MORF4L2, EIF4G2, PRRC2C

Decreased expression (100):
- GAPDH (glyceraldehyde-3-phosphate dehydrogenase)
- NFAT5 (nuclear factor of activated T cells 5)
- PTMA (prothymosin alpha)
- TM4SF1 (transmembrane 4 L six family member 1)
- HSPA5 (heat shock protein family A (Hsp70) member 5)
- VIM (vimentin)
- POTEF (POTE ankyrin domain family member F)
- SCD (stearoyl-CoA desaturase)
- CADM2 (cell adhesion molecule 2)
- SRGN (serglycin)
- DLG1 (discs large MAGUK scaffold protein 1)
- SRGAP1 (SLIT-ROBO Rho GTPase activating protein 1)
- CD44 (CD44 molecule (IN blood group))
- SEMA3C (semaphorin 3C)
- EHBP1 (EH domain binding protein 1)
- ACTG1 (actin gamma 1)
- RASSF8 (Ras association domain family member 8)
- SEMA3A (semaphorin 3A)
- SLC38A2 (solute carrier family 38 member 2)
- ZFP36L1 (ZFP36 like 1 zinc finger CCCH-type)
- TP63 (tumor protein p63)
- EPHA4 (EPH receptor A4)
- TNS3 (tensin 3)
- WDR45B (WD repeat domain 45B)
- FBXO11 (F-box protein 11)
- VCL (vinculin)
- CSMD3 (CUB and Sushi multiple domains 3)
- GCNT2 (glucosaminyl (N-acetyl) transferase 2 (I blood group))
- DOCK11 (dedicator of cytokinesis 11)
- TMEM123 (transmembrane protein 123)
- AHNAK (AHNAK nucleoprotein)
- WARS1 (tryptophanyl-tRNA synthetase 1)
- ZNF217 (zinc finger protein 217)
- RPS6 (ribosomal protein S6)
- ASH1L (ASH1 like histone lysine methyltransferase)
- CAPN2 (calpain 2)
- GNPDA1 (glucosamine-6-phosphate deaminase 1)
- TANC2 (tetratricopeptide repeat, ankyrin repeat and coiled-coil containing 2)
- RPS24 (ribosomal protein S24)
- PSD3 (pleckstrin and Sec7 domain containing 3)
- NR2F1 (nuclear receptor subfamily 2 group F member 1)
- WASF2 (WASP family member 2)
- SMURF2 (SMAD specific E3 ubiquitin protein ligase 2)
- CLIP2 (CAP-Gly domain containing linker protein 2)
- SERPINE1 (serpin family E member 1)
- GNB1 (G protein subunit beta 1)
- FUS (FUS DNA/RNA binding protein)
- WSB1 (WD repeat and SOCS box containing 1)
- TSC22D1 (TSC22 domain family member 1)
- EFNA5 (ephrin A5)
- SLC4A7 (solute carrier family 4 member 7)
- MAP1LC3B (microtubule associated protein 1 light chain 3 beta)
- CAVIN1 (caveolae associated protein 1)
- TP53 (tumor protein p53)
- AP2B1 (adaptor related protein complex 2 subunit beta 1)
- IMMP2L (inner mitochondrial membrane peptidase subunit 2)
- CUX1 (cut like homeobox 1)
- ZDHHC14 (zDHHC palmitoyltransferase 14)
- DENND1A (DENN domain containing 1A)
- ANKRD11 (ankyrin repeat domain 11)
- GCLM (glutamate-cysteine ligase modifier subunit)
- STXBP5 (syntaxin binding protein 5)
- RASAL2 (RAS protein activator like 2)
- LOXL2 (lysyl oxidase like 2)
- SLC39A10 (solute carrier family 39 member 10)
- PIK3C2A (phosphatidylinositol-4-phosphate 3-kinase catalytic subunit type 2 alpha)
- COL5A2 (collagen type V alpha 2 chain)
- TUBB6 (tubulin beta 6 class V)
- RAI1 (retinoic acid induced 1)
- VDAC1 (voltage dependent anion channel 1)
- MYO10 (myosin X)
- RABGEF1 (RAB guanine nucleotide exchange factor 1)
- STK17A (serine/threonine kinase 17a)
- SERPINB9 (serpin family B member 9)
- TAPBP (TAP binding protein)
- EXOC4 (exocyst complex component 4)
- PNISR (PNN interacting serine and arginine rich protein)
- RTN3 (reticulon 3)
- DPYD (dihydropyrimidine dehydrogenase)
- RBM25 (RNA binding motif protein 25)
- RAB27B (RAB27B, member RAS oncogene family)
- ANKRD12 (ankyrin repeat domain 12)
- SBF2 (SET binding factor 2)
- HIVEP1 (HIVEP zinc finger 1)
- TUBB (tubulin beta class I)
- P4HB (prolyl 4-hydroxylase subunit beta)
- CYB5B (cytochrome b5 type B)
- GSK3B (glycogen synthase kinase 3 beta)
- GLG1 (golgi glycoprotein 1)
- DNAJC2 (DnaJ heat shock protein family (Hsp40) member C2)
- BRD4 (bromodomain containing 4)
- RPL38 (ribosomal protein L38)
- ALDH7A1 (aldehyde dehydrogenase 7 family member A1)
- CHCHD2 (coiled-coil-helix-coiled-coil-helix domain containing 2)
- SLCO1B3-SLCO1B7 (SLCO1B3-SLCO1B7 readthrough)
- LRRFIP1 (LRR binding FLII interacting protein 1)
- EIF4A1 (eukaryotic translation initiation factor 4A1)
- MBD5 (methyl-CpG binding domain protein 5)
- PABPC1 (poly(A) binding protein cytoplasmic 1)
- POM121C (POM121 transmembrane nucleoporin C)

Set: Erdafitinib _MIA PaCa-2
Erdafitinib perturbation in MIA PaCa-2 cell line (Tahoe Therapeutics)
